Organism: Mus musculus
Source: Enrichr library SysMyo Muscle Gene Sets
Set type: genes differentially expressed in disease samples or models against controls
Resource: http://sys-myo.rhcloud.com/

Down-regulated or lower (154):
Tmem38b, Mef2c, Cox8b, Stac3, Ogn, Myh8, Cd28, Csrp3, Islr, Myh7, C1qtnf3, Hspb3, Casq2, Armcx4, Dio2, Eno3, Prkag3, Cdipt, Tnnt3, Cacng1, Sgca, 1110002E22Rik, Dhrs7c, Tm6sf1, Cd36,
Chrng, Pdlim3, Adss1, Chchd10, Cd200, Npnt, Itgb8, Ldb3, Cdh11, Slc29a1, Tmem37, Styxl2, Unc45b, Fxyd6, Tbx15, Tubb2a, Ipo4, Cavin4, Myog, Ehd4, Tmem182, Tmem126a, Msln, Ckmt2, Myh4,
Rtn2, Synpo2l, Nrap, Serpinf1, Cox6a2, Cd24a, Mybph, Acta2, Myod1, Acsl6, Tmem64, Tceal7, Eif2b3, Ptgis, Flnc, Aamdc, Mb, Cap2, Bex1, Fhl1, Pfkm, Pccb, Tnnt1, Hspb7, Fgf21,
Psph, Lmod3, Asns, Art1, Pbxip1, Myl2, Plaat3, Prmt1, Tmem86a, Cth, Trim54, Pkia, Tcap, Lmod2, Usp2, Smpx, Atp1b1, Cacna1s, Ndufs8, Actn3, Neb, Lrrn1, G0s2, mt-Nd5, Shmt2,
Psat1, Galnt6, Casq1, Apobec2, Mss51, Hjv, Pacsin3, Mymk, Timm10, Cavin2, Srl, Eda2r, Oxct1, Reep1, Fst, Trim63, Pgam2, Ms4a4d, Psmc3, Pygm, Mylpf, Iffo1, Ankrd1, Rapsn, Actc1,
Mthfd2, Otud1, Ucp2, Myoz2, Rbm24, Myom3, Tpm2, Adamts5, Pltp, Atp2a1, Lpl, Acsl1, Ckm, Fibin, Phgdh, Tmem38a, Scx, Sorbs1, Myh3, Tgm2, Cyb5r1, Hrc, Tnni2, Tspan13, Prepl,
Mybpc1, Myom2, Akr1b7, Txlnb

Gene list: MGS1042 Murine C2C12 myotube 3d diff DFO iron chelator v control GSE42299
Study: GSE42299
